# Data Fl-Hspcs Hoxa7 Knockdown GSE76683 1

Organism: Homo sapiens
Source: Enrichr library RNAseq Automatic GEO Signatures Human
Set type: genes differentially expressed between conditions of a GEO RNA-seq study

Up-regulated or higher (250):
LIN7B, NDUFB1, RPL34, MAF, RPS15A, MBOAT1, MPIG6B, AVL9, IL11, MTLN, FMC1, ANKRD9, VPS52, ANAPC2, STXBP2, RPS19, TMCC1, WBP1, TFR2, MRPL39, AL023875.1, CKS2, RP11-849H4.2, COX6C, CDC42SE1,
ZMAT3, ZNF815P, MT-ND3, VAMP8, RPL38, CTD-2192J16.20, MT-ND6, KCNN4, MIB2, KMT2C, RP11-1070B7.1, PHF5A, FCRL1, MTND2P28, MTCO2P12, VPS37B, TIPE1, TAS2R62P, GPR183, MRPL52, COQ7, MT-ND4L, FREM1, CRACD, TRDC,
DDB2, MYPOP, FER, TEP1, CDHR4, KLF1, MT-CYB, MYH7B, MATCAP1, GABRB2, RP11-274B21.3, CHST12, ZNF814, CCL5, MT-ND1, SEMA6B, NKD1, ALG12, GINM1, ATP5MG, WBP2, ARL1, MECP2, ADIPOQ, TRIM13,
GPC2, CFB, RP11-512M8.5, WNT9B, TENT5C, IGHVII-30-43, FCER1A, MT-ATP6, ARHGAP6, POFUT2, RPL41, U91328.2, PET100, RPS27, LPAR6, CXCR5, TRABD, H2AC6, SNCA, CDKN1A, SLC25A16, SYNE2, ADRB2, LRRC37A2, DERL1,
IL33R, TCEANC2, BTD, RP11-452D2.2, RP11-434D12.1, RPL31, CXCR6, UBN2, TNFAIP8, RPL27, TMEM106A, TYROBP, DUOX1, BEX1, FURIN, STK11, OST4, TMEM91, SF3A2, DGKD, BAHCC1, MTND1P23, FAS, TET2, OMG,
PPP1R12C, H4C5, MTND4P12, TZMP1, FMO3, C1orf162, NDUFB3, HBD, MSH5, BCL2L11, STAG3L2, MAGIX, MICAL2, SLC24A3, COX7A2, PLBD1, EDA2R, RP11-44M6.3, COX7C, SRCIN1, FUT2, HMGB1P39, FNBP1P1, HINT2, MAN1B1,
MDM2, RBP5, PBXIP1, ASCC3, IL17RD, C3, CDKN2D, KLF11, ABCA7, PTPRJ, CXCR4, LMNA, MT-ND2, TCF25, FSD1L, PLEKHG1, GP6, RP11-176H8.1, TXK, CTD-2021K4.1, LUZP2, RBM34, HERC5, MTCO1P40, SNRNP70,
MT-ND4, CHKB-CPT1B, KLHL15, FHL2, TPPP, WASHC3, GPT2, PBK, TMEM141, AFG3L1P, H2AC15, NPIPB5, PAPLN, IGLL1, PALM, AC013429.5, KRTCAP2, ZNF740, RP11-958N24.1, ACADVL, AC017081.1, LRP2BP, PRRG4, CCDC27, RPS21,
ZNF93, GATA1, SLC37A3, GJC1, NRG4, PITPNM2, HTT, RP11-52B19.10, AXIN1, ZBTB16, PLK3, NDUFA2, PHACTR4, AFF2, NOS1, ADCY9, ZNF321P, MYO1E, RPS27L, MT-ND5, OAZ2, PAPPA, PACRGL, MTRNR2L11, SRARP,
MT-ATP8, EFCAB14, ARSA, ZNF765, KATNAL1, AC017081.3, MT-CO2, CRIP1, RPL3P4, COX7B, LIMD1, FZD2, ZMIZ1, H4C3, RP11-80H18.3, LSM14B, TMEM18, MATN2, TXNIP, CTSA, TRIAP1, GNB2, RP11-286N22.8, VPS29, LYST

Down-regulated or lower (250):
AC005682.6, AC007906.1, AC026348.1, AC074141.1, AC109486.1, ACSL5, ADCY1, ADGRA2, ALKBH2, AMOT, ANKRD18B, ANKRD6, ARFIP2, ASB9, ATG9B, ATP11C, B3GNT2, B4GAT1, BCL6B, BEND3P1, BNIP3P17, BZW2, C19orf38, C1orf216, CACHD1,
CALCRL, CBR1, CCDC25, CCHCR1, CCNY, CCR9, CD248, CD83, CD93, CDCA7, CDK4, CKAP4, CKB, CLCN5, CMTM3, COL6A1, CPNE2, CRIM1, CTD-2574D22.6, CWC25, DAB2IP, DCHS1, DCPH1, DLG3, DLK1,
DNAAF10, DOCK1, DOK4, DPYSL3, DRC11, EARS2, EDEM3, EGLN1, EHD2, EIF1AX, EIF4B, EIF4BP7, ELOVL6, EMCN, ENG, EPCIP, EXOC8, FAM120A, FAM86HP, FAM91A1, FGD5, FKBP9, FXYD6, GCNT4, GDAP1,
GIMAP1, GIMAP2, GIMAP7, GIMAP8, GJC2, GLI2, GORAB, GPAA1P2, GPD1L, GPR135, GPRIN3, GPX7, GRINA, H2BC20P, HEMGN, HLF, HMGA2, HNRNPA1, HOXA1, HOXA7, HSD17B12, HSP90AB1, ICAM3, IFT74, IL17D,
IL17RC, IMPACT, IMPDH2, IPMK, ISOC1, ITGAX, JPH1, JPH4, KCNA6, KCTD17, KIF28P, LDHB, LDLRAD2, LGR5, LILRB2, LIMCH1, LMAN1, LPCAT2, LRRC70, LTV1, MAP4K5, MAP7D1, MBNL1, MCF2L, MCM9,
MDK, MPL, MPZL2, MRPS18B, MSTO1, MTMR8, MYH3, MYO1B, MYO1C, MYO5C, N4BP2, NAP1L3, NAV1, NBDY, NCOA4, NLGN3, NME1-NME2, NONOP2, NPDC1, NPR3, OBSL1, PABPC4L, PCGF1, PDE1A, PDE9A,
PDGFD, PEX7, PGAP4, PGD, PGM1, PGM2L1, PHYH, PICK1, PIGCP1, PJA2, PLRG1, POLR1F, PRKD3, PRMT9, PSIP1, PSMC1P1, PTEN, PTPRM, RAB38, RAB9B, RAI14, RCN1, RDH14, RHBDF1, RHOC,
RIPOR1, RNF180, RNF34, RP11-468E2.1, RP11-977G19.10, RP3-337H4.6, RP4-682C21.2, RPSA2, RRP15, RRP9, SCRN1, SDHAF1, SDK2, SELL, SEMA4G, SENP2, SEPTIN7, SERPINE2, SERPING1, SETD7, SEZ6L, SHANK3, SIGLEC17P, SIGLEC22P, SLC12A2,
SLC18B1, SLC24A1, SLC38A5, SLC7A8, SNX4, SORD, SP140L, SPAG9, SPARC, SPRYD3, SPTBN1, STAB1, SULT1A2, TBC1D4, TCEA1P2, TCF7L2, TERT, TFB2M, TFE3, TMEM163, TMEM186, TMEM200A, TMEM273, TMEM79, TMEM92,
TNFRSF8, TNFSF8, TNKS2, TPD52, TRIM47, TRIM8, TRPC2, TSHZ3, TTC24, TUSC1, TXNDC9, UBA5, UBXN2B, UGP2, USP51, VN1R82P, VNN1, VNN2, ZFP41, ZKSCAN7, ZNF17, ZNF572, ZNF821, ZNHIT6, ZXDB

Study: GSE76683
